Gene list: CPC004 HEPG2 6H-emetine-10.0
Species: Homo sapiens
Database: Enrichr library LINCS L1000 Chem Pert
Set type: genes differentially expressed after treatment with a drug or compound
Resource: https://clue.io/

Up-regulated or higher (131):
PRCP, ATP2A3, HFE, HDAC2, SYK, HLA-DRA, CCL25, CXCR5, ARHGAP33, TAF4, ATXN10, BIRC5, KIF5C, EIF2S1, HLA-F-AS1, AKR1C3, PTPRF, POLR1C, FUT6, APMAP, RAP1GAP, CWC25, DGCR8, EPB41L2, C11orf71,
HCCS, CD3E, ART1, ZBTB35, FGF13, DTX2, EMC7, IPO5, TRPM3, ABI2, ZMIZ1, ADSL, DTNA, PAN2, ATAD3A, PTPN12, HAVCR1, TMEM230, FAM149B1, ANKRD10, PAX8, AZIN1, ADH5, ARHGAP35, UGCG,
EN1, CERS4, PGM5, ADAMTS7, KIF5B, ACTG1, CSTF2T, CCDC59, EVL, ASPA, BCAR3, HDAC6, ANXA4, NOSIP, PTPN21, NHLRC2, FER, ATP6V0B, UTP14A, SRSF11, CD47, CENPF, ZNF768, BTN3A3, COPS8,
IPO13, H4C5, COLQ, CD8B, GATA1, PSMB1, ABLIM1, PTPN22, NTHL1, GPR107, DHRS7, ATXN2L, CALM1, PHKB, IL15, GUF1, PPFIBP2, ATXN1, MYO10, CARMIL1, PROS1, CBX3, C6orf62, ARID4B, CHD8,
INPP5D, CAT, FAIM, RAB3GAP2, ZXDC, ZWINT, ARID5B, JPT2, ANKFY1, HTR5A, ARHGAP26, ELAC2, ADAMTS8, FGF14, HS3ST1, ITGB1, CALU, FRY, CDC40, GAPVD1, CDC20, FLAD1, UTP25, HOMER2, CA4,
TMEM97, PPP2R5B, UBQLN2, KLHL21, ERAP1, CLDN7

Down-regulated or lower (121):
AFF1, AKAP13, ALDH3A2, AP3S2, APOC4, APOE, APPBP2, ARHGAP25, ARHGEF9, ASB8, ASCL1, ASGR2, ATP6V0A1, BBLN, BCKDHB, BLNK, BLOC1S1, BRCA2, BZW1, CALR, CBLB, CCZ1, CDHR1, CENPC, CFP,
CHD5, CIB2, CIZ1, CLTA, CNMD, CNTLN, COL11A2, COPB2, COX7C, CPSF7, CRISP3, CRK, CRYBB1, CTBS, CYP1A1, DAXX, DHDDS, DHRS2, DICER1, DNAH3, DNAJB1, DNAJB5, DNPH1, DOCK6, DRAP1,
EFNB1, EHD2, EID1, ELK3, EML3, EPS15, EPS8, ERAL1, ERLIN1, EZR, FKBP4, FRZB, GABRR2, GRID2, H2BC8, HADHA, HEG1, HFE, HLF, HLTF, HSPH1, HUS1, IDH3A, IDUA, IGHM,
INF2, ING1, ITGB3, KLHL27, MACF1, MELK, MYL9, MYRF, NAV2, NKAPD1, NPBWR2, NR0B1, NR2F6, OXCT1, P2RY2, PATZ1, PDLIM1, PKLR, PMP22, PMPCA, PNLIPRP2, PTK2B, RAB27A, RARB, RBCK1,
RBM15B, RETREG2, RFX5, RIOX1, RNMT, RPL39L, SPDL1, ST3GAL6, STK10, SUGCT, SYNGR3, TALDO1, TANC2, TEFM, TLR4, TMEM258, TOR4A, VCAN, WDR26, YRDC, ZNF586
